# Prestwick-664-4275

Organism: Homo sapiens
Source: Harmonizome dataset CMAP Signatures of Differentially Expressed Genes for Small Molecules
Set type: small molecule perturbation
Association: gene-small molecule associations by differential expression of gene following small molecule perturbation
Measurement: gene expression by microarray

Increased expression (99):
PTGDS, ERC2, TRIM25, TULP2, TNFAIP3, TLE1, RARG, ERN2, COX6A2, SYNDIG1, SOX2, MERTK, BMPR1B, DNAJA4, HMGB3P1, IRF4, RUNDC3A, LRRC31, IDS, RIF1, HSPA6, SERPINB2, CRHR1, SRF, MAPK14,
C8B, AQP6, EMC3, APCS, HESX1, EFHC2, CACYBP, PRAMEF12, RIMS3, ZNF407, CCDC40, TRPM3, VCAN, IGL, GJA4, CUL3, C3AR1, TRBV10-2, CR1, ZIM2, B4GALT1, AKAP1, DOCK5, THBS1, SLCO1C1,
CATSPERG, ADAM12, THEMIS2, PVT1, RRAGD, OPN1SW, SH3BP2, ACAN, FOXO4, AFF1, OASL, PIGQ, MAPRE3, CLEC3B, STMN3, GYPC, DUSP7, NEBL, GK, SLC24A1, TCN2, GPR137, OR2F1, AQP4, SORCS3,
TNNT2, RHO, TACR1, SFTPB, EPM2A, WASL, MAN1C1, MNMIP1, STAB2, IGKV1D-13, CIB2, CTDSPL, TNFSF18, MORN1, PTPRR, KRT86, H2AC16, SOCS7, LATS1, ELL2, CRYBG2, KITLG, NEK1, LCOR

Decreased expression (98):
ABCA7, ADAP2, ALDH2, ALDH3A1, ALKBH4, ANKRD13C-DT, ANOS1, ANP32A-IT1, APOL6, ATF7IP2, BCAS3, BEX1, C1S, CA11, CA5BP1, CCNO, CD70, CDADC1, CLEC4E, CLUHP3, CORT, CRMP1, CYP1A1, DENND3, DOCK1,
ELP6, ENTPD5, EPN3, ERCC2, FAM50B, FBXO31, FCGRT, FGF23, FURIN, GAMT, GLS2, GMPR, H2AJ, H3C7, HDHD3, HSD17B8, IDI2-AS1, IFIT3, IFNAR1, INF2, JHY, KCNN1, KIAA0319L, KLHL3, KLHL36,
KLRG1, KRT6A, LHPP, LYRM9, MED31, MMP3, NME3, NTSR1, PAK6, PARD6A, PDK4, PGPEP1, PHF14, PHGDH, PIEZO1, PLCG2, PLEKHB1, PLEKHO1, PODNL1, POLL, PRKX, PRRG4, RAD54L, RPAIN, SCN1B,
SLC44A1, SLC46A3, SLC4A3, SPTBN2, STARD3, TBXAS1, TEP1, TFAP4, TH, THBS3, TIAM2, TNFSF9, TOP6BL, TOR4A, TRAF2, TRAPPC6A, UNC119, ZC2HC1C, ZFHX2, ZNF219, ZNF276, ZNF428, ZNF606
